Gene set: Berberine (chloride hydrate)_NCI-H2347
Species: Homo sapiens
Database: Harmonizome dataset Tahoe Therapeutics Tahoe 100M Perturbation Atlas
Description: Berberine (chloride hydrate) perturbation in NCI-H2347 cell line (Tahoe Therapeutics)
Set type: drug perturbation
Association: gene-drug perturbation associations by differential expression of gene following drug perturbation
Measurement: gene expression by RNA-seq

Increased expression (100):
HSP90B1, POTEF, NPM1, IGFBP3, CANX, EIF1, BZW1, RPS6, ERRFI1, PABPC1, TPM4, HNRNPU, DSPP, ARID4B, EXT1, TMSB4X, RPLP1, LIMCH1, GOLGA4, TMF1, GBE1, PJA2, FTH1, SAMD4A, CEP350,
RPS2, P4HA1, RPL35A, ABL2, GOLGB1, SEC31A, HSPA5, MDM2, FNIP1, FBXO32, CD55, COPB1, ARIH1, STAT3, KPNB1, GFPT1, KDM3A, KLHL24, CSNK1A1, RPL37A, ZSWIM6, RACK1, MACC1, LMO7, EIF3A,
SH3KBP1, NIPBL, RPL31, RPS12, DSTN, VIRMA, RAI14, HNRNPC, GPBP1, ITCH, RERE, TTC3, TNRC6B, ANKHD1, SERINC5, AFF4, PPP1R13B, KMT2E, PPP2R5E, EFNA5, FBXO11, RPL7, VEGFA, TPR, TAX1BP1,
EPRS1, ELL2, GPATCH8, RPS8, RSRC2, CAVIN1, HSP90AB1, RAB1A, F3, SNX6, RAB11FIP1, USP53, ASH1L, TAOK1, JMJD1C, RAPGEF6, RAB5A, JMY, RAB10, PDLIM5, PPIB, POLR2A, HMGB2, FNBP1L, SET

Decreased expression (100):
- GAPDH (glyceraldehyde-3-phosphate dehydrogenase)
- UBC (ubiquitin C)
- NDRG1 (N-myc downstream regulated 1)
- TMSB10 (thymosin beta 10)
- ZFP36L1 (ZFP36 like 1 zinc finger CCCH-type)
- CTNNB1 (catenin beta 1)
- HMGA1 (high mobility group AT-hook 1)
- MT2A (metallothionein 2A)
- S100A6 (S100 calcium binding protein A6)
- ITGA2 (integrin subunit alpha 2)
- G0S2 (G0/G1 switch 2)
- ASPH (aspartate beta-hydroxylase)
- NUCKS1 (nuclear casein kinase and cyclin dependent kinase substrate 1)
- DCBLD2 (discoidin, CUB and LCCL domain containing 2)
- KRT7 (keratin 7)
- TOP2A (DNA topoisomerase II alpha)
- TM4SF1 (transmembrane 4 L six family member 1)
- PCBP2 (poly(rC) binding protein 2)
- TBL1XR1 (TBL1X/Y related 1)
- ERO1A (endoplasmic reticulum oxidoreductase 1 alpha)
- ENO1 (enolase 1)
- MAL2 (mal, T cell differentiation protein 2)
- NFKBIA (NFKB inhibitor alpha)
- FLNA (filamin A)
- PLEC (plectin)
- UBA6 (ubiquitin like modifier activating enzyme 6)
- LAMC2 (laminin subunit gamma 2)
- RPS27A (ribosomal protein S27a)
- SDC4 (syndecan 4)
- FTL (ferritin light chain)
- IFI27 (interferon alpha inducible protein 27)
- FNDC3B (fibronectin type III domain containing 3B)
- RHOA (ras homolog family member A)
- TACSTD2 (tumor associated calcium signal transducer 2)
- NAV2 (neuron navigator 2)
- AREG (amphiregulin)
- LOC112694756 (uncharaterized LOC112694756)
- FAM162A (family with sequence similarity 162 member A)
- NFKB1 (nuclear factor kappa B subunit 1)
- ALCAM (activated leukocyte cell adhesion molecule)
- GPRC5A (G protein-coupled receptor class C group 5 member A)
- S100A10 (S100 calcium binding protein A10)
- FAM3C (FAM3 metabolism regulating signaling molecule C)
- LY6E (lymphocyte antigen 6 family member E)
- OAS3 (2'-5'-oligoadenylate synthetase 3)
- UBE2D3 (ubiquitin conjugating enzyme E2 D3)
- PHLDA1 (pleckstrin homology like domain family A member 1)
- RUNX1 (RUNX family transcription factor 1)
- EEF2 (eukaryotic translation elongation factor 2)
- RICTOR (RPTOR independent companion of MTOR complex 2)
- MAP4K5 (mitogen-activated protein kinase kinase kinase kinase 5)
- CLDN4 (claudin 4)
- ICAM1 (intercellular adhesion molecule 1)
- FHIT (fragile histidine triad diadenosine triphosphatase)
- ITGA3 (integrin subunit alpha 3)
- ITGB1 (integrin subunit beta 1)
- TNIP1 (TNFAIP3 interacting protein 1)
- TUBA1B (tubulin alpha 1b)
- TAGLN2 (transgelin 2)
- ELF3 (E74 like ETS transcription factor 3)
- CD47 (CD47 molecule)
- RYBP (RING1 and YY1 binding protein)
- CTSB (cathepsin B)
- ADAM9 (ADAM metallopeptidase domain 9)
- EIF4A1 (eukaryotic translation initiation factor 4A1)
- ZNF292 (zinc finger protein 292)
- ACTN4 (actinin alpha 4)
- HNRNPA2B1 (heterogeneous nuclear ribonucleoprotein A2/B1)
- RHEB (Ras homolog, mTORC1 binding)
- CCNI (cyclin I)
- PGK1 (phosphoglycerate kinase 1)
- RPS23 (ribosomal protein S23)
- PFN1 (profilin 1)
- UBE2E2 (ubiquitin conjugating enzyme E2 E2)
- SERPINB1 (serpin family B member 1)
- KLF6 (KLF transcription factor 6)
- RBPJ (recombination signal binding protein for immunoglobulin kappa J region)
- UGCG (UDP-glucose ceramide glucosyltransferase)
- SMG7 (SMG7 nonsense mediated mRNA decay factor)
- CD46 (CD46 molecule)
- PARP14 (poly(ADP-ribose) polymerase family member 14)
- FOSL1 (FOS like 1, AP-1 transcription factor subunit)
- PLSCR1 (phospholipid scramblase 1)
- MSN (moesin)
- LPP (LIM domain containing preferred translocation partner in lipoma)
- TAPBP (TAP binding protein)
- TXNRD1 (thioredoxin reductase 1)
- IFI44L (interferon induced protein 44 like)
- SH3BGRL3 (SH3 domain binding glutamate rich protein like 3)
- TMBIM6 (transmembrane BAX inhibitor motif containing 6)
- MARCKS (myristoylated alanine rich protein kinase C substrate)
- CCNL1 (cyclin L1)
- BHLHE40 (basic helix-loop-helix family member e40)
- SEMA3A (semaphorin 3A)
- TUBB4B (tubulin beta 4B class IVb)
- RPL32 (ribosomal protein L32)
- GPX4 (glutathione peroxidase 4)
- ADAR (adenosine deaminase RNA specific)
- PARP12 (poly(ADP-ribose) polymerase family member 12)
- CDK17 (cyclin dependent kinase 17)
